# CPC013 PC3 6H-hy-10161-10.0

Organism: Homo sapiens
Source: Enrichr library LINCS L1000 Chem Pert
Set type: genes differentially expressed after treatment with a drug or compound
Resource: https://clue.io/

Up-regulated or higher (3):
AAGAB, MARS1, RPN1

Down-regulated or lower (4):
ARPC2, FERMT2, LPGAT1, NOS3
